CPD001 MCF7 6H-doxepin hydrochloride-10.0
Homo sapiens, Enrichr library LINCS L1000 Chem Pert

Set type: genes differentially expressed after treatment with a drug or compound
Resource: https://clue.io/

Up-regulated or higher (39):
- APOE (apolipoprotein E)
- ARHGAP25 (Rho GTPase activating protein 25)
- BFSP2 (beaded filament structural protein 2)
- SLC35F6 (solute carrier family 35 member F6)
- BCL7A (BAF chromatin remodeling complex subunit BCL7A)
- NIBAN1 (niban apoptosis regulator 1)
- ACSBG1 (acyl-CoA synthetase bubblegum family member 1)
- FAM20B (FAM20B glycosaminoglycan xylosylkinase)
- ACTL8 (actin like 8)
- CNTNAP1 (contactin associated protein 1)
- HSD17B12 (hydroxysteroid 17-beta dehydrogenase 12)
- FAM149B1 (family with sequence similarity 149 member B1)
- HNRNPH2 (heterogeneous nuclear ribonucleoprotein H2)
- NRIP1 (nuclear receptor interacting protein 1)
- CEP85 (centrosomal protein 85)
- HLF (HLF transcription factor, PAR bZIP family member)
- CLPP (caseinolytic mitochondrial matrix peptidase proteolytic subunit)
- ESRRA (estrogen related receptor alpha)
- CCDC92 (coiled-coil domain containing 92)
- EXTL1 (exostosin like glycosyltransferase 1)
- BAHD1 (bromo adjacent homology domain containing 1)
- HEMK1 (HemK methyltransferase 1, mitochondrial release factors N(5)-glutamine)
- CHKA (choline kinase alpha)
- CCDC40 (coiled-coil domain 40 molecular ruler complex subunit)
- ATXN1 (ataxin 1)
- ATP6V0A2 (ATPase H+ transporting V0 subunit a2)
- HDLBP (high density lipoprotein binding protein)
- CIB2 (calcium and integrin binding family member 2)
- TM9SF2 (transmembrane 9 superfamily member 2)
- CCDC33 (coiled-coil domain containing 33)
- ATPAF2 (ATP synthase mitochondrial F1 complex assembly factor 2)
- AVIL (advillin)
- CD80 (CD80 molecule)
- GH1 (growth hormone 1)
- SLC52A1 (solute carrier family 52 member 1)
- GP9 (glycoprotein IX platelet)
- APOOL (apolipoprotein O like)
- AP1M2 (adaptor related protein complex 1 subunit mu 2)
- DCPS (decapping enzyme, scavenger)

Down-regulated or lower (33):
LAMB4, SNHG20, PRY, UBR7, MPP3, NOS3, PRAMEF11, SMYD3, ITGB3, CEP76, WASHC3, L1CAM, ALDH3A2, TM4SF1, NPTN, KAT7, DDX31, GOLT1B, PLPBP, HNRNPA3, ADAMTS7, APAF1, OPRM1, CXCL2, ABCC5,
KHDRBS3, TANC2, ZNF10, COPS7B, RREB1, PTGIS, INHBE, NOX4
